# GPR84 knockdown 96h A549

Organism: Homo sapiens
Source: Enrichr library L1000 Kinase and GPCR Perturbations
Set type: genes differentially expressed after knockdown, knockout, mutation or overexpression of the named gene
Resource: https://clue.io/

Up-regulated or higher (300):
ABHD3, ACTR5, ADRB2, AGAP2, AGGF1, AHCYL2, AIM2, ALDH3B2, ALPK1, ALX4, ANKRD53, APBB3, APC, ARB2A, ARID3A, ARR3, ART4, ATF5, ATF7, ATP8B3, BANP, BICDL1, BIN3-IT1, BMP7, BTBD8,
BTG4, C22orf31, C8orf44, CACNA1B, CALM3, CASP10, CBFA2T2, CCIN, CCNP, CCT8L2, CDC40, CFAP46, CHPF, CIITA, CLC, CNGB1, CNOT6, COPA, CPB1, CRHR2, CROCCP3, CST7, CTLA4, CYP2C19, CYTH4,
DCAF10, DCAF4, DDX31, DDX6, DHX29, DHX34, DIRAS2, DMPK, DNAH17, DNAJC13, DOHH, DPP3, DPY19L2P2, DSCR4, DSTYK, DTNA, DUX4L8, E2F2, ELL, ENOSF1, ENTREP2, EPB41L5, EPCIP, ERBIN, ERMAP,
ESRRB, EVI5, FAAP24, FAM204A, FAM20B, FBXW10B, FOXE1, FPR3, FRK, FRS2, GAB1, GABRQ, GCG, GDAP1, GJC1, GK2, GNAT2, GNAT3, GP9, GPR176, GPRASP3, GRIK1, GRIK4, GUCY1B2, H2AC15,
H4C13, H4C7, H6PD, HCG4B, HCN2, HMGCR, HNF4A, HTATSF1, IFIH1, IFNAR2, IGHMBP2, IGLV6-57, IL12RB1, INPP5E, IREB2, ITSN2, JHY, KCNA1, KCNE1, KCNF1, KCNV1, KCTD3, KIAA1549L, KIF13A, KIF25,
KIF25-AS1, KIF26B, KITLG, KLHL12, KLHL26, KRTAP1-1, KRTAP2-4, LATS1, LINC00115, LRP2BP, LYN, MAGEC3, MAGI1, MAP3K13, MAPRE2, MED12, MELTF, MEN1, MMP28, MRM1, MRNIP, MTMR8, MTNR1A, MTUS2, MYBPH,
NAA11, NAB2, NAT8B, NEK4, NEUROG3, NFRKB, NHLH2, NR2E3, NR2F6, NR4A1, NYX, OR2J3, OR2S2, OTOF, OVOL1, PACS1, PAFAH1B1, PAK6, PASK, PCDHGA11, PCDHGA3, PCDHGA8, PCIF1, PDX1, PEX16,
PHC3, PHKG1, PITPNM3, PKNOX1, PLA2G6, PLAAT2, PLD2, POU3F4, PPARA, PPBPP2, PPIL6, PPP6R2, PRDM10, PRKCB, PRKCE, PRX, PSMD4, PTGIR, PYY2, RAB40C, RAD52, RARA, RASSF8, RBBP9, RBL1,
RGP1, RHBG, RING1, RPS7, RS1, RUNX1, RUNX2, RXFP3, SCAMP1, SCRN3, SI, SIKE1, SIPA1L3, SIRT3, SIRT4, SIX5, SLC11A1, SLC12A6, SLC25A14, SLC35A1, SLC39A9, SLC6A4, SLCO1C1, SLITRK2, SMG7-AS1,
SNAPC4, SNTG2, SNX27, SOCS2, SOX1, SOX11, SP1, SPAM1, SPATA6L, SPIN2A, SPMAP2, SPRYD7, ST18, STIMATE, STXBP3, TAC3, TAOK3, TAS2R10, TAS2R13, TAS2R14, TECTA, TEX15, TIAM2, TIPRL, TKFC,
TMA16, TMEM204, TNFRSF4, TNNI3, TOP3B, TRIM15, TRIM23, TRPC2, TTLL5, TUB, TUBBP5, TULP1, TULP4, TUT1, UBQLN4, UBXN7, USP34, VENTXP1, VPS54, WIZ, WSCD2, XPNPEP3, XYLB, YIF1B, YOD1,
ZBTB40, ZCCHC4, ZCWPW1, ZER1, ZFC3H1, ZFHX2, ZKSCAN8, ZNF154, ZNF221, ZNF224, ZNF329, ZNF35, ZNF395, ZNF480, ZNF528, ZNF549, ZNF556, ZNF609, ZNF675, ZNF695, ZNF696, ZNF701, ZNF702P, ZNF749, ZXDC

Down-regulated or lower (300):
AAGAB ABCD3 ABRAXAS2 ADAM19 AHNAK ALG8 ANAPC15 ANKHD1 ANTKMT ARFGAP1 ASCC3 ASIC4 ATF4 ATXN2L B3GAT3 BAX BCKDK BRMS1 BTC BTF3P11 BUB1 C1orf216 C6orf47 CACNG1 CAPN5
CAPZB CASC3 CBLB CCDC22 CCND1 CCRL2 CD320 CDC20 CDC23 CDC25A CDC27 CDC7 CDK19 CEBPG CENPA CENPN CERS2 CFDP1 CFL1 CHRNA9 CHST3 CHTOP CHUK CIAO1 CLP1
CNPY2 COL19A1 COPS8 COQ6 CPLX2 CRYGC CSNK1G2 CST8 CYB561D2 CYBC1 CYLC1 CYP7B1 DAZAP1 DBNDD1 DCAF1 DCTPP1 DDB2 DDX23 DDX28 DDX47 DENR DMAC2 DNM1 DPH2 DPH5
EDC4 EEF1G EMID1 EXOSC2 FAAP100 FADS2 FAM89B FASLG FASTKD2 FGF2 FLOT2 GABARAP GAL3ST1 GDF15 GGCX GIPC1 GPN2 GPR25 GTF3C3 HEATR1 HILPDA HJURP HMGXB3 HOXB13 HS3ST1
HSPB6 IL3 IL4 IPO4 ITGB5 ITPA JPT2 KCNAB3 KCNK7 KIF13B KIF2A KIF5B KISS1 KPNA3 LAS1L LDB1 LFNG LGR5 LIMK1 LRP10 LRPPRC LSM12 LSM2 MACF1 MAP1LC3C
MAP4K2 MCAT MCPH1 MDH2 METAP1 MFF MICU2 MINDY3 MLEC MLST8 MRPL11 MRPL17 MRPL58 MRPL9 MRPS2 MRPS35 MSH6 MTDH MTIF2 MUL1 MX2 MYO1E NAA60 NCALD NCAPH
NEDD9 NETO2 NFYC NIPSNAP1 NLE1 NME4 NOL6 NOP56 NR2C1 NRP1 NTHL1 NUBP2 NUCKS1 NUP54 NUP88 OAS1 OGFOD2 OR5I1 PADI3 PAGR1 PANK2 PARD3 PARP6 PCDH9 PDCD2
PHF21A PHF8 PHKA1 PHLPP2 PIK3CG PIN1P1 PKD2L2 PKN1 PMVK POLR2C POLR2L POLR3K PPP1R17 PPP1R7 PPP2CA PPP2R2D PPP4C PQBP1 PRC1 PRIM1 PRM2 PRMT5 PROSER1 PSD4 PSMB5
PSMB6 PTTG3P RAB11A RBBP4 RBM10 RBM22 RBM25 RBM26 RERGL RIOX1 RNASE3 RNASEH1 RNF31 RPL13 RPL14 RPL22 RPL36AL RPN1 RPP30 RPS2 RTCB SCN2B SEMA4F SEMA4G SFXN3
SLC16A3 SLC17A3 SLC18A1 SLC25A11 SLC25A32 SLC39A1 SLC61A1 SLC6A16 SLC75A1 SMYD5 SNAPC5 SNHG14 SNRNP40 SNRPB SNTB1 SNTB2 SOCS1 SOCS3 SOD3 SORT1 SPTA1 SRRM1 STRAP SUCLG1 SUMO1
TADA3 TAS2R9 TBL3 TESPA1 TFCP2 TFPI2 THAP11 TIAL1 TIMM10B TIMM9 TINF2 TKT TLX1 TMEM186 TMEM9B TMX4 TNK1 TPI1 TRAV8-3 TRIM32 TRMU TSPYL5 TUBB1 TUBB4B TUBG1
TYMS UBE2A UBE2E1 UBXN6 UCHL3 UCP2 UMPS UTP18 VAPB VDAC2 WDR45B WDR83OS XPO6 XRCC1 YARS1 ZBTB7B ZDHHC24 ZDHHC7 ZNF324B ZNF337 ZNF639 ZNF787 ZNRD2 ZSCAN12 ZZEF1
